Gene set: OXER1 knockdown 96h HT29
Species: Homo sapiens
Database: Enrichr library L1000 Kinase and GPCR Perturbations
Set type: genes differentially expressed after knockdown, knockout, mutation or overexpression of the named gene
Resource: https://clue.io/

Up-regulated or higher (300):
SPN, VPS28, SSR2, CHRND, ZNF324B, IL36RN, SDHC, ATP5PO, PCDHA5, MEGF8, RNF40, SLC20A2, MINK1, VPS11, BORCS6, TTC38, KSR1, TRRAP, TBX10, KLK14, LINC01558, GPR50, ZNF211, RNF185, PIKFYVE,
PDE11A, LOC100507630, PKP4, ULBP1, ATG9A, PHYHIP, ABO, SMPD3, CEACAM4, IBTK, NIPAL2, LINC00260, HAB1, ABCD4, GTPBP1, TRMU, UBFD1, MRTFA, TMPRSS2, RARB, KRT75, SPP1, TRBV10-2, NFATC3, SLC25A28,
HOXB9, ADARB1, LZTS3, GOLGB1, GORASP2, DENR, CD5, LCK, RBM17, KDM5A, ATP6AP1, MTSS2, MUC8, FAM76A, PRKD1, RUNX2, TBC1D2B, PANK4, TMEM160, CLDN9, TDRD1, RLBP1, CHPF, SCT, BAK1,
FSTL4, HDAC5, PLD2, RHOBTB2, NCK1, KLHL28, KLHL26, GOLGA1, PDE1B, RAB3D, RNLS, L2HGDH, MED13L, COLEC12, ACSM5, SLC6A11, N4BP3, CTRL, CDC40, EIF3M, GBX1, GFER, DCP1A, H2AC15, FBXO42,
SLA, STX4, HR, ARHGEF1, CDKL3, BMAL2, SEMA7A, MT1E, RAB3GAP2, KIAA1549L, NDUFAB1, GPER1, AMBN, WNT8B, DOHH, CD6, GGTLC2, ITGAX, SORBS3, CACNA1E, SMARCD1, AFF4, SERPINA3, PAK3, KIR2DL2,
EXTL3, TNFRSF4, BBOX1, PPFIA2, SNRNP70, KCNK5, PRPF6, MAFK, CHRD, BPTF, EXPH5, CD2, C12orf43, TNFRSF9, NEUROD1, IGHMBP2, SPRING1, CTLA4, NEUROG1, KAT6B, INO80B, CYP2W1, APOL2, CDH6, SLC6A5,
LOC100506571, SLC35H1, PCDHB17P, TOM1L2, ZIM2, MORN1, SV2C, ZNF16, PCDHB13, MAP1A, ZFP64, MAPKAPK2, IQGAP1, CLUHP3, CT55, OR7C2, AGRP, HUWE1, PCDHB12, PDCD6, CPVL, MAP4K1, PTCH2, GLP1R, ZNF335,
OMG, THRB, GTF2H1, CNTLN, KCNC3, HFE, GNB1L, PKLR, PEX5, MVP, INPP5K, S100G, TSC22D3, AANAT, LRRC61, GGA1, LTA, CBLB, FMR1, INPP1, PRMT2IP, ZNF609, THAP3, PSME3IP1, CENPT,
CDH3, IL16, DLX2, CSF2RA, UBXN7, CABP5, HDAC4, TNPO3, PEAK1, LIPE, ZBTB7B, FZD8, H2AC16, SASH3, ALDOC, OR5I1, SHC3, PCDHB3, C11orf16, MZF1, HACL2, ADGRL1, TGM5, ISCU, TECR,
MATN1, INSIG1, WDR59, LSM2, ABTB2, MOK, TCAF1, SERGEF, RAB40C, HOXA3, AMN, ARNT, SNAP91, CLCN7, AOC4P, EFNA4, CDKL5, IST1, GEMIN7, RHO, PCDHB11, LCE2B, GRM5, TBX4, TNS4,
HOXB5, TSC22D4, IER3, GRK1, ZNF576, NT5C, SIRT7, RUFY2, TFPT, FYCO1, FRS3, SCUBE3, ILRUN, UNKL, CBL, CBLN1, SH2D1A, EIPR1, BIN3-IT1, OSBPL7, PBX2, ACKR5, GP1BB, HNRNPH3, KYAT1,
TUB, GRM1, SIX5, CC2D1A, TACR1, LAMA1, CHD9, WASL, FGF6, ZFPL1, GCN1, ZNF75D, FAM153A, POLH, GFOD3P, NCOR2, KCNAB3, QSER1, GOLGA6A, MTHFR, HSPG2, KCNIP2, FKBP14, GFRA2, SLC12A4

Down-regulated or lower (300):
ABHD6, ADAM23, ADRA1A, AKIP1, ALOX12, AMOT, ANKRD7, AP4E1, ARHGAP11A, ARL2BP, ASAP1-IT1, ATF4, ATP5MJ, AZIN1, BABAM2, BRCA2, BRD7, BTN2A1, CBX5, CDC20, CDKAL1, CENPM, CEP135, CEP76, CHAT,
CLN5, CNOT4, COA1, COG2, CPT2, CRCP, CRYBA1, CRYBA2, CYP2B6, CYP2R1, DCUN1D4, DDX19A, DDX47, DENND4A, DGKE, DIRAS2, DNAI4, DNM1, DOCK5, DOCK9, DPH2, DPY19L1P1, DPY19L2P2, DPY19L4, DSCC1,
DTL, DUS2, EDDM3A, EEF1E1, EFCAB14, EFCC1, EIF3F, EIF4A2, EIF4G2, ELOA2, ELP1, ENOPH1, EPB41L1, EPPIN, ERAP1, EXO1, EXOSC1, F2RL3, FAF2, FAH, FAM86C1P, FASTKD2, FASTKD4, FBLN5, FBXO5,
FIRRM, FLT3, GABRA6, GAD2, GAPDH, GARNL3, GDAP2, GLRA1, GP5, GPR15, GPR173, GPR85, GYS2, H4C6, HACD3, HEXB, HLA-DRB4, HRAS, HSD17B11, HTR1B, IFNA1, IFNAR2, IGHV5-78, IL25, ILKAP,
IPO5, ISG20L2, ITGAE, IVNS1ABP, KBTBD4, KCNV2, KDM4D, KIF2A, KITLG, KRT8P12, KRTAP5-9, LAMB4, LARP4B, LCOR, LEPR, LIMK2, LINC00328, LOC400084, LRRC75B, MAST2, MCC, MCHR1, MCPH1, MGAT4B, MINAR1,
MNAT1, MPL, MRPS18C, MTF2, MUC13, MYEF2, N4BP1, NCAPH, NCBP1, NDC1, NDUFB2, NEIL1, NEMF, NEMP1, NIN, NOL10, NOSIP, NOTCH1, NSFL1C, NUCLEOLIN, NUDCD3, NUP42, OCLM, ONECUT1, OPN1SW,
OPRM1, ORC6, PA2G4, PAH, PANX1, PARP12, PAX3, PCDHGB6, PCID2, PCNA, PDE1A, PDE4B, PDE6B, PDHA2, PDS5B, PEF1, PHGDH, PIAS2, PIK3CG, PKD2L2, PLA2G2E, PLEKHA2, PLEKHG6, PLP2, PLSCR1,
PNLIP, PNMA2, POLR2J, POMZP3, PPEF2, PPIAL4A, PPP1R10, PPRC1, PREP, PRIM2, PRO2012, PRPF4, PTBP1, PTCD3, PYGO1, QTRT2, RAB3GAP1, RABEPK, RAD51B, RAD51D, RAMP3, RECQL4, RIMS1, RINT1, RLF,
RMI1, RNF32, RNF4, RNH1, ROCK2, ROR1, RORB, RP2, RPF1, RPIA, RPL19, RPL23A, RPL24, RPL27, RPL41, RPL7, RPL9, RPLP1, RPS10, RPS13, RPS24, RPS27, RPS6, RUNDC3A, S100A10,
SAE1, SAFB, SCLY, SCN11A, SDHB, SEPTIN4, SETD2, SH3BGR, SIAH1, SLC1A4, SLC25A17, SLC25A30, SLC35D1, SLC9A6, SLCO1B1, SMAD5-AS1, SMC1A, SMC3, SMG7-AS1, SOHLH2, SOX30, SP2, SPACA1, SPANXC, SPATA6L,
SPC25, SPIDR, SPTA1, SRPRA, SRY, SSRP1, ST3GAL6, SUV39H2, TAFAZZIN, TCOF1, TEX10, TEX261, THAP11, THAP7, TIMM17A, TMOD2, TNIP1, TOR3A, TP53AIP1, TPRKB, TRAPPC6A, TRIB2, TRIM68, TRPC5, TTC4,
TTLL4, TUBA1B, TXLNA, UFD1, URB2, USP11, USP22, USP27X, VGLL1, VPS26C, WTAP, XRCC4, XRCC6, ZBTB33, ZBTB6, ZFY, ZMYM4, ZNF14, ZNF205-AS1, ZNF257, ZNF35, ZNF440, ZNF749, ZSCAN32, ZW10
